CRCGN017_MCF10A.WT.HP_24H:M18
Homo sapiens, Harmonizome dataset Carcinogenome Chemical Perturbation Carcinogenicity Signatures

benzo[c]phenanthrene 11.36 um perturbation at 24 h in MCF10A.WT.HP (Carcinogenome)

Set type: small molecule perturbation
Association: gene-small molecule perturbation associations by differential expression of gene following small molecule perturbation
Measurement: gene expression by L1000 assay

Increased expression (7):
- SNAP25 (synaptosome associated protein 25)
- RB1 (RB transcriptional corepressor 1)
- NFATC3 (nuclear factor of activated T cells 3)
- WIF1 (Wnt inhibitory factor 1)
- TPD52L2 (TPD52 like 2)
- NSG2 (neuronal vesicle trafficking associated 2)
- CD40LG (CD40 ligand)

Decreased expression (16):
- SGK1 (serum/glucocorticoid regulated kinase 1)
- DNAJA3 (DnaJ heat shock protein family (Hsp40) member A3)
- DNM1L (dynamin 1L)
- TRIB3 (tribbles pseudokinase 3)
- TLCD3A (TLC domain containing 3A)
- YARS2 (tyrosyl-tRNA synthetase 2)
- CLPX (caseinolytic mitochondrial matrix peptidase chaperone subunit X)
- NGRN (neugrin, neurite outgrowth associated)
- ETS1 (ETS proto-oncogene 1, transcription factor)
- HS2ST1 (heparan sulfate 2-O-sulfotransferase 1)
- ACAA1 (acetyl-CoA acyltransferase 1)
- RAI14 (retinoic acid induced 14)
- SNX7 (sorting nexin 7)
- VPS33B (VPS33B late endosome and lysosome associated)
- CSRP1 (cysteine and glycine rich protein 1)
- UPK2 (uroplakin 2)
